Set: CPC014 SKB 24H-BRD-U51951544-10.0
Species: Homo sapiens
Database: Enrichr library LINCS L1000 Chem Pert
Set type: genes differentially expressed after treatment with a drug or compound
Resource: https://clue.io/

Up-regulated or higher (54):
ABCE1, ADRB3, ALOX5AP, ANK2, APOA1, ARHGAP19, ATOSB, ATP6V0E1, BBIP1, BBS10, C6orf62, CALU, CBFA2T2, CCNC, CCND2, CDK10, CLCNKB, CLN8, COX7C, CTRB2, DICER1, DRD1, ETF1, GNAI3, GPRASP3,
HSPG2, IFT20, ITGA2B, KLK13, KRT5, L1CAM, LDB3, LILRA6, MAP3K7, MARF1, MEIS3P1, MFSD1, MPP3, MRPL24, MTMR7, NOX4, NR2F6, NRSN2, OGT, OPRM1, OR7C1, PRKCI, PUS7L, SHTN1, TAF1D,
TMEM94, TPI1, WDR59, WSB1

Down-regulated or lower (121):
FN1, SOX11, SLF2, MUC1, BCR, AMPD3, COG2, CREBBP, HDGFL3, CA4, IKBKE, ALDH1L1, COL10A1, ACO2, C8A, KLHL21, ZNF586, PPP1CA, ARID5B, SMNDC1, CDK9, CAPRIN1, HHLA1, FAP, CPOX,
ADH5, FOXC2, CALB2, HAND2, HSPH1, FKBP4, CTNND1, ALX3, ADAM23, HBB, NREP, STAT3, HEG1, PUM2, SMIM8, COL11A2, AMACR, DTNB, PSMD2, DMAC2L, HOXA2, SORBS3, TUBB6, HDLBP, AMDHD2,
MNAT1, NOSIP, EPRS1, HFE, FAR2, DUS2, CHMP6, BNIP3L, GRM1, TBP, ENTREP3, JADE2, HSD17B11, FGFR2, CNOT4, IQGAP1, CPNE6, SGCB, PTK2B, CALML4, BSPRY, HDAC6, RBM15B, IGHM, TCERG1,
TNFRSF21, GRIK1, DCAF8, C5, BHLHE40, SYNGR3, COASY, PLK1, DAP, FKSG49, EDNRB, FBXO11, ENGASE, CD63, TCEA2, UBE3B, ASGR1, CASP3, PHGDH, RNF34, HGFAC, GRB10, PLS1, RAB3GAP1, ARHGAP28,
CEP85, EIF4A1, TASOR2, EML3, NOP14-AS1, ACOX3, ARHGAP33, POLD4, CYP20A1, FOXG1, FOXA2, CENPC, EGR1, DNAH17, AURKA, CCT8, COPS7A, CHRNA6, CRYZ, CALML5, RHOV
